# CPC012 PC3 6H-s1030-10.0

Organism: Homo sapiens
Source: Enrichr library LINCS L1000 Chem Pert
Set type: genes differentially expressed after treatment with a drug or compound
Resource: https://clue.io/

Up-regulated or higher (138):
- NOTCH1 (notch receptor 1)
- IFI44L (interferon induced protein 44 like)
- PRAMEF12 (PRAME family member 12)
- NCR3 (natural cytotoxicity triggering receptor 3)
- ZNF586 (zinc finger protein 586)
- PRY (PTPN13 like Y-linked)
- DICER1 (dicer 1, ribonuclease III)
- NUP188 (nucleoporin 188)
- GULP1 (GULP PTB domain containing engulfment adaptor 1)
- PTK2B (protein tyrosine kinase 2 beta)
- H2AX (H2A.X variant histone)
- ELK1 (ETS transcription factor ELK1)
- CORO1A (coronin 1A)
- DRD1 (dopamine receptor D1)
- MTERF3 (mitochondrial transcription termination factor 3)
- AKAP10 (A-kinase anchoring protein 10)
- TGFB2 (transforming growth factor beta 2)
- APOA1 (apolipoprotein A1)
- DMTN (dematin actin binding protein)
- BMP3 (bone morphogenetic protein 3)
- CDKN2A (cyclin dependent kinase inhibitor 2A)
- POGLUT2 (protein O-glucosyltransferase 2)
- CD8B (CD8 subunit beta)
- BAX (BCL2 associated X, apoptosis regulator)
- GOLGA1 (golgin A1)
- CD33 (CD33 molecule)
- CHMP4A (charged multivesicular body protein 4A)
- GADD45A (growth arrest and DNA damage inducible alpha)
- PAGR1 (PAXIP1 associated glutamate rich protein 1)
- AP1S1 (adaptor related protein complex 1 subunit sigma 1)
- MPIG6B (megakaryocyte and platelet inhibitory receptor G6b)
- VWA7 (von Willebrand factor A domain containing 7)
- NAXD (NAD(P)HX dehydratase)
- ERBB3 (erb-b2 receptor tyrosine kinase 3)
- TMEM97 (transmembrane protein 97)
- CCND1 (cyclin D1)
- NPTX1 (neuronal pentraxin 1)
- ETV5 (ETS variant transcription factor 5)
- C1QB (complement C1q B chain)
- CAPN9 (calpain 9)
- FBXO24 (F-box protein 24)
- CCKBR (cholecystokinin B receptor)
- GBE1 (1,4-alpha-glucan branching enzyme 1)
- GNAI3 (G protein subunit alpha i3)
- DR1 (down-regulator of transcription 1)
- CD3E (CD3 epsilon subunit of T-cell receptor complex)
- CHRDL1 (chordin like 1)
- PROS1 (protein S)
- FBXL14 (F-box and leucine rich repeat protein 14)
- HLA-C (major histocompatibility complex, class I, C)
- NPAS1 (neuronal PAS domain protein 1)
- ALDH7A1 (aldehyde dehydrogenase 7 family member A1)
- TAF7L (TATA-box binding protein associated factor 7 like)
- ALMS1 (ALMS1 centrosome and basal body associated protein)
- THAP12 (THAP domain containing 12)
- MAP3K4 (mitogen-activated protein kinase kinase kinase 4)
- OAT (ornithine aminotransferase)
- NPEPL1 (aminopeptidase like 1)
- RPA1 (replication protein A1)
- EXOG (exo/endonuclease G)
- CA12 (carbonic anhydrase 12)
- MTMR7 (myotubularin related protein 7)
- REEP4 (receptor accessory protein 4)
- ANGEL2 (angel homolog 2)
- ADH5 (alcohol dehydrogenase 5 (class III), chi polypeptide)
- ALDOC (aldolase, fructose-bisphosphate C)
- OR10J1 (olfactory receptor family 10 subfamily J member 1)
- CA5BP1 (carbonic anhydrase 5B pseudogene 1)
- NPY (neuropeptide Y)
- ITSN1 (intersectin 1)
- PSG3 (pregnancy specific beta-1-glycoprotein 3)
- TGM2 (transglutaminase 2)
- DNMT3L (DNA methyltransferase 3 like)
- NBR1 (NBR1 autophagy cargo receptor)
- DSG2 (desmoglein 2)
- CD1B (CD1b molecule)
- KIR3DL1 (killer cell immunoglobulin like receptor, three Ig domains and long cytoplasmic tail 1)
- AKR1C3 (aldo-keto reductase family 1 member C3)
- DPT (dermatopontin)
- IGFBP1 (insulin like growth factor binding protein 1)
- CDS2 (CDP-diacylglycerol synthase 2)
- ARID1A (AT-rich interaction domain 1A)
- KAZN (kazrin, periplakin interacting protein)
- HDAC6 (histone deacetylase 6)
- MELK (maternal embryonic leucine zipper kinase)
- LAMA3 (laminin subunit alpha 3)
- NABP2 (nucleic acid binding protein 2)
- ZSCAN32 (zinc finger and SCAN domain containing 32)
- DHRS12 (dehydrogenase/reductase 12)
- WASHC3 (WASH complex subunit 3)
- AVEN (apoptosis and caspase activation inhibitor)
- ALAS1 (5'-aminolevulinate synthase 1)
- CACNA1D (calcium voltage-gated channel subunit alpha1 D)
- CLCA2 (chloride channel accessory 2)
- ZNF451 (zinc finger protein 451)
- CRISP1 (cysteine rich secretory protein 1)
- NPTN (neuroplastin)
- CCDC144A (coiled-coil domain containing 144A)
- COPZ2 (coat protein complex I subunit zeta 2)
- CAPN10 (calpain 10)
- GRK6 (G protein-coupled receptor kinase 6)
- COL18A1 (collagen type XVIII alpha 1 chain)
- CCNA1 (cyclin A1)
- MEIS3P1 (Meis homeobox 3 pseudogene 1)
- ARHGAP28 (Rho GTPase activating protein 28)
- FOXC2 (forkhead box C2)
- DMP1 (dentin matrix acidic phosphoprotein 1)
- ZNF512B (zinc finger protein 512B)
- FCER1G (Fc epsilon receptor Ig)
- ITGA8 (integrin subunit alpha 8)
- CBFA2T2 (CBFA2/RUNX1 partner transcriptional co-repressor 2)
- DDR1 (discoidin domain receptor tyrosine kinase 1)
- AP2B1 (adaptor related protein complex 2 subunit beta 1)
- AKR1C2 (aldo-keto reductase family 1 member C2)
- CA4 (carbonic anhydrase 4)
- AHCYL2 (adenosylhomocysteinase like 2)
- AKAP8L (A-kinase anchoring protein 8 like)
- DDX52 (DExD-box helicase 52)
- G6PD (glucose-6-phosphate dehydrogenase)
- ANKRA2 (ankyrin repeat family A member 2)
- DUSP7 (dual specificity phosphatase 7)
- IGHM (immunoglobulin heavy constant mu)
- APOE (apolipoprotein E)
- ATXN2L (ataxin 2 like)
- CLCNKB (chloride voltage-gated channel Kb)
- ITGA10 (integrin subunit alpha 10)
- PRAMEF11 (PRAME family member 11)
- CTNNA1 (catenin alpha 1)
- GNB5 (G protein subunit beta 5)
- DTX2 (deltex E3 ubiquitin ligase 2)
- BABAM2 (BRISC and BRCA1 A complex member 2)
- BATF (basic leucine zipper ATF-like transcription factor)
- NUDCD3 (NudC domain containing 3)
- UBE2C (ubiquitin conjugating enzyme E2 C)
- KIT (KIT proto-oncogene, receptor tyrosine kinase)
- NRF1 (nuclear respiratory factor 1)
- PLS1 (plastin 1)
- CALCRL (calcitonin receptor like receptor)

Down-regulated or lower (73):
AASDHPPT, ACSBG1, ACTR2, ACTR5, ACVR1, ADD3, ADSL, AKAP13, ALMS1, ALX3, AMACR, AQP9, ARHGAP25, ARHGAP32, ARHGAP44, ARID4B, ARIH2, ASGR1, ASMT, AURKA, BHLHE40, BRD3OS, C2CD2, CASP3, CDK5RAP3,
CDKN1C, CGGBP1, CISD1, CNOT7, CROCC, DAXX, DDX3X, DMAC2L, DNAH17, DNAJC4, DTX3, EIF4A1, ELF5, ERAP1, EXOSC4, FHL2, FOXG1, GNPDA1, GOSR2, H3C8, HFE, HLA-DMA, HROB, IL4R, JMJD6,
LINC01565, LPGAT1, LYRM1, MAPKAPK2, METRN, MYO1F, NIPSNAP1, NRAS, NUP133, NUSAP1, PCM1, PRR15L, RFX5, RPN1, RUVBL1, SFN, SH3BP5, TMCO1, TRIO, TSPAN4, TUBB6, TXNL4B, UBE3C
